Organism: Homo sapiens
Source: Harmonizome dataset Carcinogenome Chemical Perturbation Carcinogenicity Signatures
Set type: small molecule perturbation
Association: gene-small molecule perturbation associations by differential expression of gene following small molecule perturbation
Measurement: gene expression by L1000 assay

Increased expression (3):
- LOC122526780 (uncharacterized LOC122526780)
- LRPAP1 (LDL receptor related protein associated protein 1)
- PPARG (peroxisome proliferator activated receptor gamma)

Decreased expression (7):
APOH, ALDH1A1, S100P, CHMP4B, NIT1, ZBTB35, GMPR2

Set: CRCGN015_HEPG2_48H:M02
nitromethane 33.27 um perturbation at 48 h in HEPG2 (Carcinogenome)
